Organism: Homo sapiens
Source: Harmonizome dataset Tahoe Therapeutics Tahoe 100M Perturbation Atlas
Set type: drug perturbation
Association: gene-drug perturbation associations by differential expression of gene following drug perturbation
Measurement: gene expression by RNA-seq

Increased expression (100):
CDH13, BHLHE40, TRIO, COL5A1, AHNAK, ABCA1, PODXL, SLC39A11, ADAMTS6, IGFBP3, HSPA5, KCNMA1, EGFR, GBE1, P4HB, RPS6KA2, HSP90AB1, MACF1, PBX3, IGFN1, KCNQ5, FN1, CALR, PRKAG2, FLNA,
MYH9, NAV2, HSP90B1, FSTL1, CACNA2D3, DCLK2, CD109, HDAC9, ANKRD11, ASPH, MSI2, ABI3BP, EFNA5, SPTBN1, EEF2, AHNAK2, FLNB, PTPN14, DSPP, ENO1, ZMIZ1, TPM3, DST, ETS1, DIP2C,
ITGA3, MSN, HS3ST3A1, IFIT2, C1D, POTEF, LAMC1, KLF7, ADARB1, RHOA, JUN, PLEC, HIVEP2, ITPR3, L1CAM, PLXNA2, ABL2, UBC, UAP1, GPRC5A, COPA, FMN2, DGKG, AGAP1, MAP1B,
ASAP2, SPIRE1, FLT1, PKM, EZR, NAV1, ANKRD30B, MYOF, PALM2AKAP2, SMAD3, SORBS2, BACE2, EXT1, LIMCH1, GADD45B, ITGA5, SPARC, ULK1, CANX, ARHGEF10, NCOR2, MAP4K4, NEDD4, ADAM9, DDIT4

Decreased expression (100):
MT2A DCBLD2 GAPDH FBN1 TMSB10 COL1A2 VIM PLAT LOX B2M HLA-B ZBTB20 GPC6 PSD3 STC1 COL3A1 SERPINE1 FNDC3B S100A10 SERPINE2 SOD2 SBF2 NAP1L1 NUCKS1 NDRG1
COL8A1 NHS MX2 HLA-C MYADM MARCKS EIF1 LOXL2 MT1X DPYSL3 IFITM1 GLIS3 TPT1 SQSTM1 COL5A2 CD44 RBM25 CALM1 AKAP12 IFITM3 ARL4C SCD KIFAP3 ITGB1 MAP4
S100A6 FRMD5 ATP13A3 HLA-E ERRFI1 IFI16 CALM2 TFPI ARL15 CLU TMOD1 PRRC2C IFI6 CD99 LUC7L3 CAVIN1 ARL6IP1 PTMA PLAUR LMNA IFIH1 NFKBIZ NKTR H3-3B ANKRD10
AKAP9 SVIL NFAT5 WWTR1 STAT1 OPTN EHBP1 RAI14 DDX5 NUFIP2 RPS24 S100A4 P4HA2 TDRD7 MEIS2 PXDN RASA2 ADAR NF1 C1GALT1 MAP3K2 IRF2BP2 RPS19 MTSS1 PNISR

Gene list: Balsalazide (sodium hydrate)_A-172
Balsalazide (sodium hydrate) perturbation in A-172 cell line (Tahoe Therapeutics)
